Organism: Homo sapiens
Source: Enrichr library L1000 Kinase and GPCR Perturbations
Set type: genes differentially expressed after knockdown, knockout, mutation or overexpression of the named gene
Resource: https://clue.io/

Up-regulated or higher (300):
RAB4B, LRCH4, SRGAP3, RPS10, ARFIP1, C14ORF56, KCNK7, HKDC1, ZNF335, ACADSB, IKBKE, DEF6, MEF2D, HNRNPD, LSP1, P2RY1, CRTC1, ESR1, FOXL1, RPL3, LGI2, OBP2A, ASMTL-AS1, FAM76A, CRYBB1,
REEP2, ZFR2, RPS4X, BOK, ZIC4, TRAPPC10, VENTXP1, NR2F6, LIMK1, RPL41, AGO4, KLF17P1, PBRM1, C11orf16, EEF1A1, ERC2-IT1, MTUS2, LPCAT3, CSF2, CHD5, HERC3, IQSEC3, NFYA, PADI1, ID2B,
ATP6V1G2, CAB39L, LINC01711, SPTBN2, CFAP410, SIGLEC8, PLCH1, PHYHIP, RPL27, RBM48, PPIA, NCOR2, KRTAP2-4, ZBTB7C, RPS13, RPS6, APBB2, AFF3, ELL, TRMT44, PCDHGB5, RPL23A, KLK15, EPHA1, ARHGAP1,
DNASE2B, GNAT1, KCNQ2, NPC1, CACNA1G, KRT36, SCN2B, KRT33B, RHO, BTG4, CBLB, DNAL4, KIAA0930, VPS41, GSTA3, ZMYND10, MYOD1, EIPR1, TRPM6, ZNF473, U2AF2, URB1, RPS3A, ACOT11, TMPRSS15,
IFT27, DRD3, GPR162, MAP1A, ATF7IP2, RUNX1, CRYBG2, TAF1, TTC22, MAPK4, PDS5A, EDA, NPHP1, FAM66D, ZSCAN2, KRTAP5-9, CDKL5, CCDC134, SPEF1, CFAP74, MYH15, IRF5, ENTPD3, LOC100130741, DIAPH3,
CADPS, LINC01587, RPL13A, RPS18, OR7A10, H6PD, GAD2, KSR1, NCKIPSD, IGHG1, KRTAP4-7, RAB11FIP2, CCDC30, ZIM2, RBMXL2, LOC100130331, CEND1, GTPBP1, CPLX2, PSMD10, MBD2, ERBB3, SPI1, TAF4, LOC100287483,
NOX5, SPDEF, MAST2, RPL37, RPS12, RPL19, RRP12, N4BP3, CD207, SDHB, TSGA10, ADGB, MINAR1, IL11, OR7C1, PRY, ALPI, HYDIN, HS6ST1, SRPK2, LIG3, SYTL2, CHRD, CCR4, H1-6,
ADCY1, BIN3-IT1, GH2, ZNF236, HRH2, DNAI4, ZNF287, BAIAP3, UBTD1, FGF18, KLK13, PTPRJ, OGFR, KRTAP1-3, MDH2, G3BP1, PDE12, PACC1, NLRP3, SLC39A9, SNX27, SYN3, APBB1IP, WSCD2, DCHS2,
MAP7, SLC7A4, CHST5, HTR5A, PRKCQ, ZBTB7A, GRM4, JAK3, ABCB8, LOC79015, ME2, GPT, TMEM144, EFCAB6, PHLDB1, HSD17B10, DNAH6, NEURL1, PITPNA, INPP4A, OR5I1, CFAP46, BTRC, RPS19, LOC100507284,
OR7C2, H3-4, UBQLN2, ETV1, CDK13, KRT35, RPS3, SLC25A17, ZSWIM1, GGA3, GABRA4, SPACA1, LYN, IFNA6, PPARD, RPL7A, TAS2R3, OR52A1, GPR3, KIF17, LMAN2, BMP8A, ADAM18, FZD8, FMNL1,
UBE2K, ZNF16, MYLK, OR2H1, ASCC3, TMPRSS5, KMT2D, NDOR1, SPIN2A, EYA3, SIGLEC7, CHRNA6, KCNV2, PI4KB, APP, CNKSR2, CT55, RAB7A, H2AC4, RPS23, FOXE3, ADCK2, MAGEL2, ZNF749, WAS,
B3GALT5, IQSEC2, AMELY, H3C6, ING2, IKZF1, TNR, BSN, TAS2R13, FBXO41, ANKMY1, MAPK8IP2, HLA-DOA, HPCAL4, SPATA6L, RPS24, GRIN2C, OXSR1, TPT1, DYM, PRKCG, KCNC1, PLCB2, S100A5, FCGR1A

Down-regulated or lower (300):
SENP6, GFRA2, HOXA7, MON2, KCNQ3, PGLYRP1, DUSP21, PRSS50, GPR25, LAMA4, LRRC40, CLDN11, MSH4, SLC27A3, ZNF257, CLCN5, ARHGEF10, PCDHGA9, TMEM238L, HFE, FANCI, CTNNAL1, DHFR, GAPDH, RPL36A,
LRRC42, MCM3, EXO1, TMLHE, BLVRA, LILRP2, ASPM, ELOA2, PSPN, PCDH11X, UCP1, TAF6L, CRYGC, SH2D3A, CEBPB, DSCC1, MAGEB4, SSTR5, FSHR, IQGAP1, PSG9, CHRNB3, CLUHP3, SLC66A3, MPL,
LHX5, NBR2, CARS1, OTOR, MRE11, HOXA2, ACADL, PHF3, RARB, MYCN, LILRA5, APAF1, WRN, PLK4, CHEK1, CDT1, GALR1, HOXC13, PDPK1, OGG1, CREBBP, PCDHGA1, DIAPH2-AS1, NKAPD1, AP4S1,
HOXD9, RPS6KB1, CDKN2A, SEMG2, TP53AIP1, HEXA-AS1, PXN, LINC00474, POLG, GTPBP10, ESS2, MYO9A, NEUROD4, ZNF440, OR2B2, FCAR, RAB40AL, ARHGEF12, GOLGA6A, SZT2, MYEF2, PYGO1, LOC51145, PRKAA2, TTK,
MMP27, ARHGAP11A, LGALS13, WASHC5, NUP155, TMA7, MTMR7, NOL10, TAFAZZIN, ZNF343, TTC4, BRCA1, RAD51, STEEP1, XPO4, RBBP9, GUCY1A2, PCDHGA11, MTHFR, POPDC2, PHGDH, DNM1, ABCC6, CYSLTR1, SHMT1,
ATF6B, SNTB2, HLA-DRB4, ZCCHC4, KAT8, ATXN3, SMG7-AS1, COIL, TSSK1B, ARMCX4, FLJ11292, LOC100294145, PRAMEF11, CDC23, MSH6, PRDM5, WBP4, APPBP2, EEF1G, HOXD12, MIR600HG, LOC100131298, PCDHA2, PHC3, SCAND2P,
LOC100507619, GJA9, TUBBP5, TREX2, ECE2, USP24, PAPOLB, CAD, CYP4A22, DDX28, ARFIP2, FAABTP, POU6F2, GNGT1, RPLP1, CLIC4, CHRM5, DTYMK, GPR32, RPLP0, DST, CSNK1G1, CINP, CCDC57, KCNQ4,
ZNF442, BRCA2, INPP5B, SLC9A3, ABCB11, TIPARP, NCAPH2, PPIAL4A, IARS1, DCAF13, CD2BP2, NRL, STRN, EHD2, MAP7D3, CYP2A7P1, HR44, POU3F3, HMMR, CMA1, TNFRSF21, TNNI3K, IST1, KCNB2, PSMC3IP,
CDC20, ZNF493, KRT37, MYL3, CNTNAP3B, BNC1, MCM2, TRMO, LLPH, FLII, PPP4R2, TBX6, IL36R, B4GALT2, PPIE, ZNF41, IRX4, HTATSF1, APOBEC2, PPP2R5A, PBOV1, UBC, OLAH, SMC3, HTR7P1,
EVC, TLR6, SP3P, TP73, FBXL8, COG4, SMAD6, C5AR2, TEX13A, SAE1, NPY2R, ABI2, PRKG1, KNTC1, SLC75A1, RPS27A, SLC25A30, WDR73, CEP152, FOLR3, LPAL2, IL12RB2, CASR, TRAIP, SLCO1A2,
SCN10A, ZSCAN32, BMP8B, RREB1, IRGC, EMX1, GSPT1, USP49, BLTP1, ZNF79, HABP4, UNC45A, DRD4, RAD17, NFRKB, CA5B, PDPR, DDX19A, PRDM11, OPRM1, ZNF484, LARGE1, C3orf36, FN3KRP, ITGAE,
BIRC5, METTL16, SSX7, KLHDC2, DHX34, CENPQ, CENPO, DGKE, LYRM1, KCNJ1, CACNA2D1, SAA3P, MBNL2, ZNF492, MED8, SLC22A2, VPS33B, CDADC1, SAGE1, CHAF1A, TOPBP1, KHDC4, USP27X, PTPN1, LTA

Set: IRAK1 knockdown 96h HT29
